# nicotinic acid

Organism: Homo sapiens
Source: DSigDB
Evidence: expression signature from Connectivity Map microarrays

Down in PC3 cells (27):
- YY1 (YY1 transcription factor)
- ANKRD12 (ankyrin repeat domain 12)
- NPEPPS (aminopeptidase puromycin sensitive)
- TXN (thioredoxin)
- H3-3A (H3.3 histone A)
- PRRC2C (proline rich coiled-coil 2C)
- PGK1 (phosphoglycerate kinase 1)
- MAGT1 (magnesium transporter 1)
- ENO1 (enolase 1)
- IK (IK cytokine)
- RHEB (Ras homolog, mTORC1 binding)
- EEF1E1 (eukaryotic translation elongation factor 1 epsilon 1)
- RPL14 (ribosomal protein L14)
- NUCKS1 (nuclear casein kinase and cyclin dependent kinase substrate 1)
- APLP2 (amyloid beta precursor like protein 2)
- RPLP2 (ribosomal protein lateral stalk subunit P2)
- IER3IP1 (immediate early response 3 interacting protein 1)
- TWF1 (twinfilin actin binding protein 1)
- MCL1 (MCL1 apoptosis regulator, BCL2 family member)
- TCF3 (transcription factor 3)
- ZNF184 (zinc finger protein 184)
- HSP90B1 (heat shock protein 90 beta family member 1)
- TMCO6 (transmembrane and coiled-coil domains 6)
- TFG (trafficking from ER to golgi regulator)
- TRAM1 (translocation associated membrane protein 1)
- ATP6V0E1 (ATPase H+ transporting V0 subunit e1)
- EEF1D (eukaryotic translation elongation factor 1 delta)

Up in PC3 cells (13):
HIRA CSTF2T RCC1 YWHAE LIMD1 RAD23B AP2B1 AP1S1 PPP3R1 NOTCH2 APH1A ATM PIP5K1A
